Gene set: Hl-60 Following Different Compounds GSE124422 5
Species: Homo sapiens
Database: Enrichr library RNAseq Automatic GEO Signatures Human
Study: GSE124422
Set type: genes differentially expressed between conditions of a GEO RNA-seq study

Up-regulated or higher (250):
STX1A, BCL2A1, ITGA6, DOK2, B4GALT5, DENND6B, TBC1D29P, MAFG, SLC12A4, DNAJB12, CEBPB, CYBB, TNFAIP2, VSIR, KLF13, ICAM1, ALOX5AP, SLC23A2, SPIB, GRK6, RHOBTB3, NDRG1, SIPA1, CREG1, SNTB1,
SH2B3, PKN1, DENND6A, BCL7B, PMAIP1, ARHGAP45, APLP2, PDZD7, CD180, HBEGF, CYTH1, KIAA0513, VAT1, TRIM38, LRG1, MYBPH, RETREG1, CYRIA, GALM, NCF1, VPS37D, ARHGAP44, DHRS3, SGSH, SOWAHD,
NRP2, CEBPE, TNFRSF1B, HNRNPLL, CASP9, AHDC1, HPCAL1, BIK, CTSB, PPFIA4, SLC2A6, VASP, TRIB1, SPECC1, SOCS3, MRPS6, MAFF, NCF1C, CACNA2D4, TXNDC11, ARHGAP4, LBR, BNIP3P41, ADAP1, TBC1D8,
PLEK, PLEKHO1, CD38, SRGN, IFNAR2, ADGRG5, SMAD3, MYADM, CEP72, RHOQ, MLXIPL, INAVA, TMEM156, ID1, MYO1G, IER3, TTLL4, DBNL, SQSTM1, CD244, SLC2A5, NADK, SLC43A2, NEDD9, GPR132,
CARINH, POR, FAM43A, SAMHD1, EHD1, B3GNT8, LFNG, CXXC5, SLA, OSM, BCL3, NCF1B, KCNC3, EIF1B, PTPN6, PGS1, PIM1, RAB3D, MAP2K3, RASSF4, GTF2E2, TNF, ARHGAP12, KSR1, SEMA4B,
GRN, FAM117A, CCR1, SLCO4A1, PIK3CG, SLC45A4, TLR5, GAS7, TBL2, ITPKB, PSAP, RCSD1, LCP2, BTG2, CCL2, ASB2, CXCL8, HOXA5, LYN, CD300LF, GFI1, ADORA2A, CCR5, TNNI2, NTSR1,
FCRL2, FAM20C, MAP3K8, KANSL3, SYT2, NLRP3, HPD, CTSA, IER5, ITPK1, SMIM3, SMOX, CD55, P2RX5, BICDL1, SUCNR1, ELF4, NAPSA, UBAP1, CYTH4, TTYH3, ASRGL1, TOR1B, P2RX1, SYTL1,
ARHGEF3, FLOT1, MAPKAPK2, ICAM3, HIVEP2, PTP4A3, KLHL24, CD1D, DRAM1, PSTPIP2, SERPINB1, RARA, PIK3R5, ENDOD1, IER5L, MB, NFATC1, TOM1, STK38L, CFP, HSH2D, OGFR, CCR2, NAGK, TRIM14,
PDP2, TMC6, FAM171A2, KCTD5, KIF13B, SIGIRR, ANGEL1, LILRA5, PRMT2IP, RUNX3, PRAM1, DDIT4, RGS16, SNN, SCUBE1, ULK1, CCDC88B, PTPN7, CHI3L1, VASH1, CTSZ, ZNF687, ITGA5, NINJ1, ARL8A,
ATP13A2, ETV6, XBP1, ARIH2, RNF122, NAPSB, TNFSF9, NHERF1, SFXN3, RAB44, DHRS7B, FGR, IRF1, RUNX2, ACSL1, SEMA6B, CDC42EP4, HIC1, LSP1, DBN1, STOX2, SLC16A3, CDKN1A, SEL1L3, PALLD

Down-regulated or lower (250):
NOG, RHOBTB2, USP31, PLCL2, SLC4A7, IVNS1ABP, AK4, TMTC2, TSHZ3, HDAC9, HYCC1, ENTPD1, RNF125, TMEM167A, DTNA, BMP8B, XPO5, SERPINB8, WDR3, ADAMTS1, TBC1D30, GTF3C4, NOC3L, GPR65, POP1,
SLC39A14, GNG10, RRP1B, CBX6, HGF, AMY1B, TDRD7, JUN, MS4A7, HOMER1, BCL2, MTSS2, FRY, MYB, NUFIP1, CD302, SIMC1, MIOS, DCAF4, TFAP4, PTGS2, SIDT1, SERPINB2, ARAP2, CARNMT1,
COA7, ESF1, FJX1, HK2, RP5-862P8.2, DENND1B, PLD6, AP1AR, DGKE, TGFBR1, AMD1, STK17B, ST3GAL4, NIBAN1, SLC8A1, OTULINL, LRRC8B, FOXA1, PAG1, SLC19A2, POLR1G, RLIG1, AIRIM, ZNF639, MICAL2,
ASPH, PDE3B, MEF2C, TMEM201, HDAC7, AEN, PNP, UTP15, DDX31, SPRY4, LAMP5, SLC1A3, SPTSSA, SSX2IP, STARD13, TLE1, KPNA3, SHISA2, SREK1IP1, WT1, SACS, SPEF2, KBTBD6, JADE2, ST6GAL1,
GPR85, TENT5C, SLC39A10, PARP8, NRROS, FOSL2, KCNN2, NR2F2, RTL10, KLHL23, RNF207, FILIP1L, ZEB1, POLR1B, CISH, LYZ, SATB2, RGS18, MDFIC, ABCB10, BCL7A, FLVCR1, SLC7A2, POLR1F, TNFRSF21,
SDC2, RFK, DHX33, HS3ST3B1, ZNF516, MACIR, TBC1D2B, RGS19, POLR3G, EMB, TIFA, SFMBT2, FCGR1BP, MAK16, EBF3, TAGAP, SAP30, INPP5A, MAPK6, JAG1, KCNA3, LRFN4, EEIG2, E2F5, SIX4,
TNFAIP8, FOXN2, PTCH1, NABP1, SLC7A5, CCDC86, TENT5A, CHML, KANK1, URB2, DLX1, PPAT, ARID5B, CHST2, TEF, FLRT2, CD47, PPP3CA, PLCB4, CHST11, MEX3A, KLHL8, COLGALT2, KLHL18, GPR68,
CLEC12A, ELF1, CA2, DCUN1D4, DUSP3, DDN, POGK, DIPK2A, PIP4P2, KLF16, AMER1, DLX2, TLR2, SLC2A4, PAK1IP1, BCL11A, YES1, BAHCC1, LARP1, PTP4A1, NAV3, GEMIN5, HILPDA, PRLR, EPB41L3,
BMP2K, METTL9, CNKSR2, WDR43, TMEM64, WDR36, URB1, GABRA4, ANKRD27, OLIG2, HMGA2, CCSAP, HHEX, STC2, CDR2, TSLIG3A, CLEC5A, CDCA7, KLF4, SLC2A1, INKA1, PTGER4, PROK2, SLITRK5, ALCAM,
GATA2, PLEC, PALM2AKAP2, ZNG1C, TNFRSF10A, SYDE2, CDC42EP3, ERF, EIF4E, PWWP2B, GRK3, LGR4, TASL, OGFRL1, GNB4, ADSS2, GDF11, TRIM13, HEG1, OTUD6B, MYC, MFSD2A, TIFAB, MARS2, MTAP
